Organism: Homo sapiens
Source: Harmonizome dataset CM4AI KOLF21J CRISPRi Gene Perturbation Atlas
Set type: gene perturbation
Association: gene-gene perturbation associations by differential expression of gene A following perturbation of gene B
Measurement: gene expression by RNA-seq

Increased expression (221):
APOOL OLIG3 ASB10 OLFM4 SLC30A2 SLC30A4 NEU4 ASPA TRPV3 NOTUM PAX7 FFAR4 IZUMO3 CD19 BTN1A1 MGAM2 ZNF662 PDYN SSTR1 RIMBP2 WT1 GUCY2D MS4A15 RGPD4 STEAP4
SPAG8 CYP4A22 OR6J1 DDX53 FGF7 PRSS22 SMCO1 CYP17A1 PRDM8 TPPP SLC28A2 RLN3 TTLL2 DLX4 ADAT3 ATOH7 SULT6B1 OR2B11 C2orf78 FAM81B SCPPPQ1 SPRR2E FIMP1 LELP1 IQCF3
ADRB3 BDKRB1 XKR3 OR52E5 GPR37L1 ZNF726 HAO2 SPMIP10 PRR20G NOTCH2NLB TMT1B CD8B2 RHEX H3C14 CALHM4 ERVW-1 KRTAP7-1 DYNLRB2 C15orf62 ZSWIM2 PCDHB13 OASL RLBP1 GRXCR1 HBA2
GPR4 SLC6A18 STKLD1 MAG IL31RA ABCA8 TACR2 PIWIL3 KLRF1 KLRF2 SLAMF1 C1orf162 CATSPER3 CALCA NYAP2 KLF2 IL11 FNDC8 PCDHGB2 PDZRN4 HP STAB1 PHOSPHO1 TBPL2 ITGA8
PRSS57 PRSS51 CHIT1 PRR35 CRYBA1 MYOD1 CCL27 OAZ3 CALHM2 DPRX C11orf91 CALHM3 NPBWR1 MAB21L3 RGSL1 PCDHGA7 OPRK1 EVPLL CNTF VWA3B TMEM132E MAEL TF SLC36A3 CERKL
ERVV-1 GPR150 POU4F1 POPDC2 ASCL3 IRX4 DCST1 KCNA7 FAM151A ADAM18 WFDC13 CLEC18B ZNF831 HIGD1C NOTCH4 SLC25A31 MAGEA9B FUT5 GCM1 POTEJ ITPKA MYLK2 CHAT NOBOX PTCRA
MLC1 FAM222A ARHGEF38 ATP6V1G2 ZSCAN26 TCF4 LOC102723564 WDR31 NEGR1 LRRC66 CSMD3 USP47 REPS2 CC2D1A LRCH3 NRL IFIT2 ASMT SLC51B IRF8 C16orf54 RELL2 ZNF546 ZNF415 IL3RA
SLC22A3 GK SKIC3 CFAP46 XPC ACTR3C MEIG1 ZAR1L PLA2G6 RBM26 CFAP157 HLA-E ROR1 ETV3L CDC20B TMEM86B ASB6 NEDD4 NIM1K ZNF561 PPP1R21 SCN2A MLLT6 LDB2 PLEKHO2
MINDY2 CCDC13 ARHGEF26 ARFGEF1 SSH1 MAP3K2 ITIH5 TPP1 LCOR LIPI B4GALT6 CFAP221 NIPBL STOX2 TLR5 NLRC3 ZNF333 PDE4B MBD1 TRIM21 PDZD11

Decreased expression (119):
RPS9, ATAD3C, ADGRA2, FAM24B, WIF1, LHX6, ADAM29, THEM6, MYORG, CCDC154, ARHGAP20, ERICH6, ARR3, CIMAP2, SLC16A6, ALX4, RHCG, PARVG, C1QL3, NPIPB9, TUBA3D, ZEB2, TOMM20L, SH2D6, OLFML1,
POU2AF1, TM4SF19, VWA3A, KLK6, CFAP126, KLF4, LMOD2, ADCY4, FCRLB, UPK1B, H2BC10, RUMY3, HFE, EID1, TROAP, CIAPIN1, CSNK1E, PTPRF, LRRC39, PSPN, AQP5, RPGRIP1, XIRP2, TTC21A, CISD1,
ZMIZ1, RNF144B, ARF5, VGLL3, VTI1B, FBXW5, MTRF1L, MT1G, PCNA, PGD, GRID1, NPDC1, CCNG2, HTATSF1, MRPL1, INA, TSKU, HACD2, DGAT2, G3BP2, LEO1, MOSPD2, IFI27L2, GRM2, CNTN3,
VSTM2A, MATN4, C20orf204, HHIPL1, EHMT2, ADRA2B, CYS1, CIDEB, PPP1R11, SPOCD1, SNCG, GPHA2, TUBGCP5, RASGRP4, KCNJ10, SLC22A6, SLC4A9, CCS, GPR82, ST6GALNAC4, TMEM14B, PHRF1, KPNA6, MTA3, IP6K2,
CAND2, GIGYF1, DPPA2, NFATC2IP, MAD1L1, TRAPPC3, GSTM3, SNX10, PLEKHA1, EXT2, NAIP, MOV10, FASN, BHLHE41, MGME1, UFD1, RNF10, RAB42, ATP2A1

Gene list: AARD
alanine and arginine rich domain containing protein.  (NCBI Entrez Gene Database, 441376)
